# IZUMO4

Organism: Homo sapiens
Source: CM4AI KOLF21J CRISPRi Gene Perturbation Atlas, Harmonizome

Up-regulated genes (194):
ABCC9, ACIN1, ACOT12, ADGRF5, AIPL1, ALOX15, AMBP, AMER3, AMN, ANKRD50, ANKS4B, ANXA10, APLN, AQP3, ARL6IP1, ASB5, ASMT, ASPA, ATP2B3, AZIN2, BANK1, BHLHE41, BRME1, C1orf105, C2orf78,
C3AR1, C6orf118, CASS4, CBX8, CCDC183, CCDC187, CCDC9B, CCR3, CD160, CD177, CD27, CD3E, CD5, CDH10, CFAP47, CFAP65, CFAP97D2, CFHR5, CHRNG, CIB3, CIB4, CLEC4A, COL6A6, CPO, CRHBP,
CXCL11, CYP27B1, CYP2F1, DCAF4L1, DLL4, DLX4, DSG3, EFHB, EGFLAM, EMCN, EPPIN, EXOC4, FAM43B, FBXL17, FBXO11, FETUB, FLACC1, FNDC10, FOXD4, FOXE3, FRMD7, FSCN2, GAGE10, GALR3, GBA3,
GEMIN6, GJB3, GOLGA6B, GPR34, GPR62, GSDMA, H3-7, H4C15, HES2, HLA-DMB, HLF, IGFN1, IKZF3, IL17REL, ITFG2, ITGA8, ITGB7, JCHAIN, KLHL34, KNG1, LANCL3, LAX1, LNX2, LOC122455342, LPO,
MAGEB2, MAGED4, MBOAT4, MGAT4D, MR1, MRC1, MYO1A, NAPSA, NCOR2, NECTIN4, NEK8, NKAIN1, NLN, NME5, NRROS, NRSN1, ODAPH, OGFRL1, OOEP, OR10A6, OR13A1, OR2AT4, OR51B5, OR56A4, OR56B1,
OR6B1, P2RY13, PALM, PCDHGA9, PCDHGB3, PF4V1, PGLYRP1, PIGQ, POPDC2, PPBP, PPP1R3A, PRAP1, PRKCSH, PTGER2, PTP4A1, PTPN20, RAD21L1, RAG1, RCC2, REEP3, RHEB, RLBP1, RRAD, RTN4RL1, RXFP3,
SAMD15, SCARA5, SDS, SEC14L2, SEMG1, SH2D6, SHISA7, SIM1, SLC10A5, SLC35G5, SLC38A8, SLC39A5, SMC1B, SMIM45, SNAI2, SOAT2, SPDYE4, SPRING1, SSTR1, STAU1, SV2C, TAS1R1, TBXA2R, TEX52, TEX53,
TLR5, TM4SF4, TMPRSS11F, TNR, TPPP, TTC39B, TUBGCP5, TXNIP, UBE2U, UGT2B4, VCX3A, VSIR, VWA3A, WFDC6, WT1, ZACN, ZNF507, ZNF705A, ZSCAN12
